Set: Isoetharine
Species: Homo sapiens
Database: Enrichr library LINCS L1000 Chem Pert Consensus Sigs
Set type: genes differentially expressed after treatment with a drug or compound
Resource: https://maayanlab.cloud/sigcom-lincs/#/Download

Up-regulated or higher (244):
ZNF768, LTBP3, PPP1R1A, UPK1B, NECTIN2, LAMB1, LIG1, LY6E, MFAP2, TCN1, AKAP7, DYNC1H1, PFKFB3, TSPAN8, POLD2, IL1R1, PTGDS, NAAA, DPYSL2, FAM111A, TCIRG1, DNM1, RRBP1, TWF2, RAMP1,
MMP14, CDIPT, ARPC1B, PDLIM2, TGM2, SEMA4C, PIGZ, ST14, TGFBR3, PAFAH1B3, PMP22, MSL1, GYG2, BLVRA, RBP4, DPYSL3, SST, SLC67A1, TCEA2, CST3, CRYBG1, BHLHE41, ZNF629, AKT1, P3H1,
PRAF2, EFNB3, ATMIN, BSCL2, PLCG1, NCOR2, LAMP1, CLSTN1, COASY, ADGRG2, TMX4, EML3, HADH, NUDCD3, SCRN1, WIF1, MGLL, MALL, KIF1B, IGSF3, HSPG2, BST2, MTCH2, NUCB1, CD81,
GOLM1, WDTC1, NLRP2, LAMC2, FBLN1, BIN1, SLC7A8, TAPBP, PALM, MYRF, OS9, RAP1GAP, SPON1, APOD, TMEM109, ACKR3, RERE, MXRA5, ISLR, LRP10, EGR3, DCTD, MMP2, SYNRG, TRAM2,
OBSL1, PACSIN3, SEMA3C, GPX3, KCNN4, SMARCC2, NOTCH2, LRP1, CDC25B, EPHX1, MDFIC, BUD23, PCDH9, NBL1, LAPTM4B, SIDT2, BAZ2B, PRKCSH, ACP2, G6PD, MATN2, COL1A1, AQP1, PANK2, CYP1B1,
SCARB1, CD151, ANXA11, GALNT11, ICMT, GNAI2, COMP, TCF25, ERCC5, PLOD3, ITGB5, MVP, GUSB, PRAME, UCHL1, CLIC5, GALNT12, IFT122, COLEC12, GPR137B, TIMELESS, BCAP31, GALE, ADCY1, PCOLCE,
GSDMD, IGF1, MT1M, PYCR1, CUX1, COL18A1, TSC22D1, CTSA, SPATA20, SMAD1, GAA, CTSD, GNPTAB, TMEM127, ESPL1, PAEP, FGFR3, ITPR3, PLXND1, STK25, HDLBP, PHTF2, MDK, IGFBP2, COG4,
MAGED1, SLC26A2, HGSNAT, CIRBP, SGPL1, PRSS21, ATP6AP1, BEX3, TWIST1, PLTP, COL5A2, PRKCB, RPS6KA2, LEF1, LPL, KLK11, ARHGAP1, GPR171, COL6A2, FKBP10, PPM1H, CSGALNACT1, MSX1, AP2A2, CTSL,
PAPSS1, CSK, UBA1, STRA6, DHRS11, TAX1BP3, NSG1, SCNN1B, SMPD1, GPC1, ALDH1A2, SYT1, IGF2R, B4GAT1, GPRC5B, PHLDB1, SMARCA4, PMEPA1, EGFL6, CYFIP2, CYB5R3, PRKACB, SEMA3B, CIDEC, PYGB,
GANAB, F13A1, OLFML3, DAPK1, PNPLA6, TFF1, VCAN, BGN, PIK3C2B, ESYT1, TGFBI, SLC11A2, GREB1, AEBP1, ZCCHC24, MAF, SCUBE2, VOPP1, LY75

Down-regulated or lower (246):
PPP1R3C, MRPL57, DEPTOR, HERPUD1, SLC38A2, YPEL5, RSAD2, ASNS, PAH, SCGB1D2, TBX3, LST1, GOLT1B, RPP40, TRIB3, AZIN1, PHKA1, ARHGDIB, MRPS30, EXT1, AHR, UBE2B, NTRK2, FMO5, JMJD6,
IDI1, CEBPG, IKZF5, NRIP3, S100A7, KCNK3, SCGB2A1, SELENOT, ITPR1, MARCKS, GTF2B, KRT15, PPP1R15A, NXT1, TAF9, TIMP3, LPAR6, TCEAL9, RNASE6, KRT5, S100P, APOBEC3B, RAP1A, DUSP6, CD69,
RAD21, C1QBP, DIO1, CANX, FABP7, RCBTB2, DDIT3, MYO1B, SERPINB2, CNN1, MGAM, CDKN2A, TRAM1, NOP16, TBC1D9, PTPRK, CCL20, HBB, CXCL10, HSPA4, OAT, VEGFA, TIMM9, SQLE, VLDLR,
SNCA, LYZ, AGTR1, TRIAP1, SENP6, PTTG1, CXCL9, RNF139, SERPINB1, GATM, STC2, SAMSN1, MIF, PUM2, TOX, POLR1D, CKS1B, FGL2, HSD17B6, HLF, PRDX3, TRMT112, CHIC2, SPRY2, PPP4R3A,
CSTA, SERPINI1, PLEKHF2, EAF2, LYRM4, RPIA, S100A14, HSPA9, ARMCX1, IFRD1, PCNA, DNAJB9, HK2, RGS4, MRPL13, UGT2B28, ADM, OLFML2A, PLK2, MGST2, ARG1, SAT1, ACOX2, RRN3, CCND2,
CDC42EP3, KRT19, CYB5R4, PTEN, JCHAIN, HDAC9, BRIX1, RAB38, PYCARD, DUSP10, FABP5, DMD, ANXA1, RTN2, ZC3H15, AGO3, DDX47, HMGA2, NR4A2, ADGRL2, HMGCS1, OSER1, XBP1, CA2, FANCL,
VRK2, RBM39, PTP4A1, DSP, SCGB2A2, CHORDC1, DUSP5, CXCL13, CDC27, PNO1, PIP, CAPG, PPP2CA, CD164, PCLAF, GPX1, MED17, CDK7, HLA-DQA1, S100A9, CNN3, LAMTOR3, IFI44L, AZGP1, SERPINA3,
RHOB, XYLT1, IFIT1, CAP2, EIF5A, KHDRBS3, AOX1, SLC2A3, MED21, CD44, RGS5, MS4A6A, RPF1, AGPAT5, CNIH1, SYBU, PDLIM3, EVI2A, ACTC1, KRT23, ADORA2B, B3GNT2, THUMPD2, DHRS2, SPRY4,
NUP58, RSL24D1, ISG15, HBD, SAMD4A, TENT5A, CHAC1, YRDC, CCND1, TSPAN7, RGS1, ELL2, YWHAH, PLAT, PLS3, RSL1D1, LTF, GREM1, IER5, SPARCL1, CFAP20, CEACAM6, SERPINF1, FST, ENDOD1,
CSRP2, SLC16A1, BHMT, NGDN, CYB5A, PPP2R5E, TFB2M, HHEX, MAK16, HSPA6, PLAC8, NR1D2, HSPA13, FZD7, CKS2, CCNB1IP1, KRT16, SMURF2, FOS, DSC3, DDX3X
